Riluzole hydrochloride_NCI-H661
Homo sapiens, Harmonizome dataset Tahoe Therapeutics Tahoe 100M Perturbation Atlas

Riluzole hydrochloride perturbation in NCI-H661 cell line (Tahoe Therapeutics)

Set type: drug perturbation
Association: gene-drug perturbation associations by differential expression of gene following drug perturbation
Measurement: gene expression by RNA-seq

Increased expression (100):
- MYH9 (myosin heavy chain 9)
- EEF2 (eukaryotic translation elongation factor 2)
- UACA (uveal autoantigen with coiled-coil domains and ankyrin repeats)
- SEMA3C (semaphorin 3C)
- NONO (non-POU domain containing octamer binding)
- APP (amyloid beta precursor protein)
- PCLO (piccolo presynaptic cytomatrix protein)
- SRRM2 (serine/arginine repetitive matrix 2)
- SUPT5H (SPT5 homolog, DSIF elongation factor subunit)
- RPL3 (ribosomal protein L3)
- KDM3A (lysine demethylase 3A)
- NCOR2 (nuclear receptor corepressor 2)
- DOCK5 (dedicator of cytokinesis 5)
- COL5A2 (collagen type V alpha 2 chain)
- TENM2 (teneurin transmembrane protein 2)
- HSPA9 (heat shock protein family A (Hsp70) member 9)
- LOC112694756 (uncharaterized LOC112694756)
- BNIP3 (BCL2 interacting protein 3)
- SAMD4A (sterile alpha motif domain containing 4A)
- CDH10 (cadherin 10)
- HNRNPA1 (heterogeneous nuclear ribonucleoprotein A1)
- SF3B1 (splicing factor 3b subunit 1)
- WNK1 (WNK lysine deficient protein kinase 1)
- CRISPLD1 (cysteine rich secretory protein LCCL domain containing 1)
- DST (dystonin)
- ENO1 (enolase 1)
- ZC3HAV1 (zinc finger CCCH-type containing, antiviral 1)
- PHF21A (PHD finger protein 21A)
- SKIL (SKI like proto-oncogene)
- MKI67 (marker of proliferation Ki-67)
- ARID1B (AT-rich interaction domain 1B)
- CDH6 (cadherin 6)
- EEF1A1 (eukaryotic translation elongation factor 1 alpha 1)
- GSE1 (Gse1 coiled-coil protein)
- CEP250 (centrosomal protein 250)
- YAP1 (Yes1 associated transcriptional regulator)
- TMSB4X (thymosin beta 4 X-linked)
- ARID1A (AT-rich interaction domain 1A)
- NHSL1 (NHS like 1)
- HIVEP2 (HIVEP zinc finger 2)
- GOLIM4 (golgi integral membrane protein 4)
- EEF1G (eukaryotic translation elongation factor 1 gamma)
- PHF3 (PHD finger protein 3)
- RPL37 (ribosomal protein L37)
- DLX2 (distal-less homeobox 2)
- SRSF4 (serine and arginine rich splicing factor 4)
- SPTBN1 (spectrin beta, non-erythrocytic 1)
- HUWE1 (HECT, UBA and WWE domain containing E3 ubiquitin protein ligase 1)
- NFE2L1 (NFE2 like bZIP transcription factor 1)
- CPNE1 (copine 1)
- PEG10 (paternally expressed 10)
- HYOU1 (hypoxia up-regulated 1)
- EIF4B (eukaryotic translation initiation factor 4B)
- DCTN1 (dynactin subunit 1)
- MAP7D1 (MAP7 domain containing 1)
- HNRNPC (heterogeneous nuclear ribonucleoprotein C)
- MAP4K4 (mitogen-activated protein kinase kinase kinase kinase 4)
- DDIT4 (DNA damage inducible transcript 4)
- STAG2 (STAG2 cohesin complex component)
- PRRC2A (proline rich coiled-coil 2A)
- AHNAK2 (AHNAK nucleoprotein 2)
- KMT2D (lysine methyltransferase 2D)
- TNIP1 (TNFAIP3 interacting protein 1)
- NUMA1 (nuclear mitotic apparatus protein 1)
- LAMC1 (laminin subunit gamma 1)
- LDHA (lactate dehydrogenase A)
- MAD1L1 (mitotic arrest deficient 1 like 1)
- CAPRIN1 (cell cycle associated protein 1)
- HNRNPA2B1 (heterogeneous nuclear ribonucleoprotein A2/B1)
- ACIN1 (apoptotic chromatin condensation inducer 1)
- B2M (beta-2-microglobulin)
- MACF1 (microtubule actin crosslinking factor 1)
- TNRC18 (trinucleotide repeat containing 18)
- KDM6B (lysine demethylase 6B)
- UBA1 (ubiquitin like modifier activating enzyme 1)
- ZNF608 (zinc finger protein 608)
- SRP14 (signal recognition particle 14)
- SQSTM1 (sequestosome 1)
- ZNF146 (zinc finger protein 146)
- NTM (neurotrimin)
- NCOA2 (nuclear receptor coactivator 2)
- MPRIP (myosin phosphatase Rho interacting protein)
- RIGI (RNA sensor RIG-I)
- MYO10 (myosin X)
- PPL (periplakin)
- VEGFA (vascular endothelial growth factor A)
- PLEC (plectin)
- PCDH18 (protocadherin 18)
- SMG1 (SMG1 nonsense mediated mRNA decay associated PI3K related kinase)
- MGA (MAX dimerization protein MGA)
- TIMELESS (timeless circadian regulator)
- SPTAN1 (spectrin alpha, non-erythrocytic 1)
- PGK1 (phosphoglycerate kinase 1)
- EIF4H (eukaryotic translation initiation factor 4H)
- CMTR1 (cap methyltransferase 1)
- IGF2R (insulin like growth factor 2 receptor)
- SEMA6A (semaphorin 6A)
- NACA (nascent polypeptide associated complex subunit alpha)
- PRKAG2 (protein kinase AMP-activated non-catalytic subunit gamma 2)
- ZNF516 (zinc finger protein 516)

Decreased expression (100):
- VIM (vimentin)
- CADM2 (cell adhesion molecule 2)
- IMMP2L (inner mitochondrial membrane peptidase subunit 2)
- PABPC1 (poly(A) binding protein cytoplasmic 1)
- GAPDH (glyceraldehyde-3-phosphate dehydrogenase)
- CTNNA3 (catenin alpha 3)
- PARD3B (par-3 family cell polarity regulator beta)
- ERBB4 (erb-b2 receptor tyrosine kinase 4)
- NUCKS1 (nuclear casein kinase and cyclin dependent kinase substrate 1)
- MDK (midkine)
- MAP4 (microtubule associated protein 4)
- HSPA5 (heat shock protein family A (Hsp70) member 5)
- RPS8 (ribosomal protein S8)
- SRP54 (signal recognition particle 54)
- MARCKS (myristoylated alanine rich protein kinase C substrate)
- MEIS2 (Meis homeobox 2)
- RPS16 (ribosomal protein S16)
- SLC38A2 (solute carrier family 38 member 2)
- RPS6 (ribosomal protein S6)
- HSPD1 (heat shock protein family D (Hsp60) member 1)
- COL11A1 (collagen type XI alpha 1 chain)
- PFN1 (profilin 1)
- TMSB10 (thymosin beta 10)
- PGAP1 (post-GPI attachment to proteins inositol deacylase 1)
- YWHAB (tyrosine 3-monooxygenase/tryptophan 5-monooxygenase activation protein beta)
- URI1 (URI1 prefoldin like chaperone)
- ITGB1 (integrin subunit beta 1)
- ARL6IP1 (ARL6 interacting reticulophagy regulator 1)
- MKLN1 (muskelin 1)
- LRRC4C (leucine rich repeat containing 4C)
- MRPS30 (mitochondrial ribosomal protein S30)
- HSP90AA1 (heat shock protein 90 alpha family class A member 1)
- THBS1 (thrombospondin 1)
- RTN4 (reticulon 4)
- GNAS (GNAS complex locus)
- NCAM2 (neural cell adhesion molecule 2)
- PDIA3 (protein disulfide isomerase family A member 3)
- TSC22D2 (TSC22 domain family member 2)
- DEK (DEK proto-oncogene)
- PTMA (prothymosin alpha)
- NPAS3 (neuronal PAS domain protein 3)
- NOP58 (NOP58 ribonucleoprotein)
- GPC3 (glypican 3)
- RLF (RLF zinc finger)
- DPYD (dihydropyrimidine dehydrogenase)
- RPL11 (ribosomal protein L11)
- KHDRBS1 (KH RNA binding domain containing, signal transduction associated 1)
- ATP5F1B (ATP synthase F1 subunit beta)
- KMT2E (lysine methyltransferase 2E (inactive))
- SMCHD1 (structural maintenance of chromosomes flexible hinge domain containing 1)
- S100A10 (S100 calcium binding protein A10)
- POTEF (POTE ankyrin domain family member F)
- LYST (lysosomal trafficking regulator)
- IRF2BP2 (interferon regulatory factor 2 binding protein 2)
- ADGRL2 (adhesion G protein-coupled receptor L2)
- SRP72 (signal recognition particle 72)
- RERE (arginine-glutamic acid dipeptide repeats)
- TPT1 (tumor protein, translationally-controlled 1)
- WASF2 (WASP family member 2)
- NIPBL (NIPBL cohesin loading factor)
- JMJD1C (jumonji domain containing 1C)
- TUT4 (terminal uridylyl transferase 4)
- ANKRD12 (ankyrin repeat domain 12)
- PLPP1 (phospholipid phosphatase 1)
- SRSF11 (serine and arginine rich splicing factor 11)
- UBE2K (ubiquitin conjugating enzyme E2 K)
- RPLP1 (ribosomal protein lateral stalk subunit P1)
- THOC2 (THO complex subunit 2)
- RBMS3 (RNA binding motif single stranded interacting protein 3)
- NEBL (nebulette)
- CTNNA2 (catenin alpha 2)
- YWHAZ (tyrosine 3-monooxygenase/tryptophan 5-monooxygenase activation protein zeta)
- RAI1 (retinoic acid induced 1)
- RBM25 (RNA binding motif protein 25)
- ARID4B (AT-rich interaction domain 4B)
- EIF5B (eukaryotic translation initiation factor 5B)
- EMP1 (epithelial membrane protein 1)
- SLC44A5 (solute carrier family 44 member 5)
- PHIP (PHIP subunit of CUL4-Ring ligase complex)
- ADAM9 (ADAM metallopeptidase domain 9)
- PCDH9 (protocadherin 9)
- HMGB1 (high mobility group box 1)
- TOMM20 (translocase of outer mitochondrial membrane 20)
- ZCCHC7 (zinc finger CCHC-type containing 7)
- LHFPL6 (LHFPL tetraspan subfamily member 6)
- ZNF292 (zinc finger protein 292)
- LRPPRC (leucine rich pentatricopeptide repeat containing)
- SLC5A3 (solute carrier family 5 member 3)
- PPDPF (pancreatic progenitor cell differentiation and proliferation factor)
- HSPB1 (heat shock protein family B (small) member 1)
- RPS25 (ribosomal protein S25)
- TMTC2 (transmembrane O-mannosyltransferase targeting cadherins 2)
- RPL12 (ribosomal protein L12)
- ADGRL3 (adhesion G protein-coupled receptor L3)
- MYL12B (myosin light chain 12B)
- P4HB (prolyl 4-hydroxylase subunit beta)
- DLG1 (discs large MAGUK scaffold protein 1)
- GARS1 (glycyl-tRNA synthetase 1)
- FBL (fibrillarin rRNA 2'-O-methyltransferase)
- SBF2 (SET binding factor 2)
